# CPC001 HA1E 24H-geldanamycin-10.0

Organism: Homo sapiens
Source: Enrichr library LINCS L1000 Chem Pert
Set type: genes differentially expressed after treatment with a drug or compound
Resource: https://clue.io/

Up-regulated or higher (122):
ABCC2, ACO2, ADD3, ADH5, AFF1, AKAP13, AKR7A2, ALDH9A1, ALDOA, ALOX5AP, ALPG, ANK2, AP3S2, ARHGEF6, ASPN, ATP6V0A1, ATP6V0B, AURKA, BRD3OS, BSPRY, BTF3P11, CALM1, CAPN1, CCKBR, CCT6A,
CD163, CD33, CD40, CENPC, CLEC1B, CMAS, COPS7B, COPS8, COX7A2, COX7B, CRISP3, CWH43, CYP2E1, DDR2, DDX19A, DICER1, DTL, DVL1, EHD2, EID1, ELAVL2, ENC1, ERG28, FBXO24, FZR1,
GDF3, GNB1, GPATCH3, GPER1, GRM4, HAVCR1, HSPG2, HSPH1, IFI44L, IGHM, IMPG1, INTS9, IPPK, IQGAP1, ITGB4, JAG1, KAT8, KCNK15, KDR, KLHL27, KLK8, KPNA6, KRT31, LAMP2, LEPR,
LYST, MAPRE3, MARS1, MCOLN1, MEAK7, MELK, NAP1L1, NCR1, NPAS2, NPM1, NPM3, NPRL3, NPY, NR0B1, NR0B2, NR3C1, NREP, NRIP3, NRSN2, NRTN, P2RY14, P2RY2, PAGR1, PID1, PLA2G2E,
POLR2I, PPP1CA, PPP2R3B, PRAMEF11, PRP4K, RASGRF1, RBCK1, SNTB2, STXBP1, SUGCT, SULT1E1, SYNRG, TAPBPL, TCP10L3, TGFBR2, TMEM161A, UBL4A, UBR5, VCAM1, ZNF10, ZNF468, ZNF492

Down-regulated or lower (166):
GRIA3, REX1BD, ARHGAP33, XBP1, ANKRA2, RPL18, CARMIL1, DICER1, ATP4A, B3GALT2, RREB1, PLXDC1, CAPZA2, ATP2C1, PODXL, APC2, EHMT1, ARID5B, C11orf71, SLC22A1, HOMER2, SKIC2, PSMD9, EDDM3B, SSTR3,
PTPN1, CREBL2, EIF3M, BTC, CDKN2D, DCAF6, PLSCR2, CHRNA9, SOX11, CREB1, RFX1, CLEC7A, NALF2, ADAM20, UBE3C, DHX29, GATA3, APBA1, HPX, ARHGAP32, HFE, CEBPD, APC, SLC25A5, CLDN7,
NQO2, CENPS, HDGFL3, ATXN2L, FNDC4, SH3BP5, BIN1, BGN, ESS2, CAPG, ID4, PXN, GH1, ARL4D, CEP72, SLC2A6, GTF2E2, ADCK2, AQP1, OGFRL1, CHST3, CDK5RAP3, RPA1, IHH, NOP14-AS1,
ACTG1, ARHGEF2, HLA-DMA, LST1, BTN2A2, SLC5A6, AP1M2, CDC40, BHMT, CCDC59, ARPC2, HEMK1, PPARG, EHD1, TANC2, ADAMTS7, CIZ1, LPGAT1, PLXNA1, FOS, HEBP1, DKK3, NUP133, NOSIP, ARF1,
AP3D1, PLP1, PRCP, AKT1, SLC29A1, MAP2K3, GPR65, CFLAR, NUBP2, RNASEH2A, GGA1, CALM1, CYTL1, ASB9, CLEC4M, MRPL19, ATP5MJ, GNL3L, ITFG1, CPNE6, FXR1, FAM149B1, MYO10, C10orf95, UBE2J1,
HCN2, KIAA0753, SPINK2, GINS4, SRC, FGF5, B9D2, PLS3, ATP6V1D, TWF2, ADCY2, DDX3Y, CYBRD1, LDHC, TRAM2, CTNND1, ELOVL5, BCLAF1, SMNDC1, CACNG5, SLC30A10, WNT6, SPAG7, ARID4A, KNL1,
NPEPL1, ESRRA, EIF5A, GRN, FGF2, CACNG4, DPYSL3, ENDOU, CLN8, HBB, F11R, CD36, LHX2, RFPL2, ACSBG1, CDK13
